NDUFS2
Homo sapiens, Harmonizome dataset CM4AI KOLF21J CRISPRi Gene Perturbation Atlas

NADH dehydrogenase (ubiquinone) Fe-S protein 2, 49kDa (NADH-coenzyme Q reductase). The protein encoded by this gene is a core subunit of the mitochondrial membrane respiratory chain NADH dehydrogenase (complex I). Mammalian mitochondrial complex I is composed of at least 43 different subunits, 7 of which are encoded by the mitochondrial genome, and the rest are the products of nuclear genes. The iron-sulfur protein fraction of complex I is made up of 7 subunits, including this gene product. Complex I catalyzes the NADH oxidation with concomitant ubiquinone reduction and proton ejection out of the mitochondria. Mutations in this gene are associated with mitochondrial complex I deficiency. Alternatively spliced transcript variants encoding different isoforms have been found for this gene.[provided by RefSeq, Oct 2009] (NCBI Entrez Gene Database, 4720)

Set type: gene perturbation
Association: gene-gene perturbation associations by differential expression of gene A following perturbation of gene B
Measurement: gene expression by RNA-seq

Increased expression (244):
DDT, VWF, CDH17, SLC2A7, CD101, SLC28A2, PRSS41, VAX2, FAM209B, TAF7L, XCL2, CPB2, POU2AF1, PTH2, SIRPB2, HEPHL1, BRICD5, DUSP29, TRIM72, SPAG6, OPRK1, RNF17, NAPSA, CHRND, ZNF831,
SLC38A3, SPATA9, H1-8, UGP2, RPL12, FAM167A, NPPC, PON1, SPOPL, OR8A1, TNFRSF6B, RIMBP2, NXPH4, OR2B6, PGAM4, SOX18, FETUB, CCDC38, S100A5, CRYGA, DIO3, TAS2R13, BMP3, UBE2NL, ASGR2,
LRG1, CRX, RSPO3, GIMAP4, TNIP3, SMAD4, TRIM74, PTGER4, UBA7, OR52B4, TMC3, OR56B2, MYPN, PPP2R2B, SPATA25, HTR3C, SPMIP1, LAMA5, DDX31, SYT16, ZG16B, TNFSF8, STX11, MCHR2, SPATA31F1,
ZNF593OS, RHEX, H2AC18, CBY2, JAML, CCDC198, TOMT, PLAAT3, ZNF680, PNPLA1, LRRC71, LOC124900192, SLC22A10, ANGPT4, TAS2R3, COL19A1, CFHR4, MYT1L, OR5P3, SLC6A19, SECTM1, GGT5, DMP1, IL1R2, ATP2B3,
FOXI2, PIWIL1, TACSTD2, UROC1, IL31RA, CD48, CLIP4, ZACN, TMIGD2, CSTA, ESYT2, CYP1A1, PRM1, SLC32A1, WFDC1, SLC6A17, LAIR1, SERINC4, MRLN, ZSCAN4, GNA15, SLFN12L, TCF21, FNIP1, CYBB,
KCNC2, C17orf107, CABP5, CABP7, APOF, SLC6A13, PCDHGA3, LMOD2, HIGD2B, LHX9, IFI30, DCT, LGALS12, ADAP1, KCNA5, MEIS2, CASQ2, F13B, DMRT1, FGR, VWA7, SLC22A23, SIAH3, CATIP, KLK2,
RELN, ZC3H11D, TEAD1, CTXN2, PHOX2A, RGR, NPR3, PSD2, IRX5, AQP1, DNAH8, PLA2G1B, TMEM86B, TRPM8, TRPM1, SULT1C3, KCNH3, IL17D, ALLC, LRRC74A, KCNJ15, GRP, CSNK2A3, CHRNB4, TP53INP2,
RPL31, TMPRSS15, TMEM184A, PRSS21, UST, WAC, RPS28, NAMPT, GABARAPL2, LTBP3, PLCXD3, ADAMTS15, TFPI, ANO3, TAF11, RPS20, HEATR4, PKD1L2, FMO2, COX4I1, PLA2G12A, RAB12, SBNO2, SEC14L5, SLC25A6,
FNTB, MOB4, AKAP6, RPL21, DENND4B, TRIM24, SPRED1, MID1IP1, CTC1, CHD1L, PLXDC2, PDLIM1, SARM1, EID2, PCBP2, LIN28B, RPL38, TLNRD1, HSD17B14, SCNN1A, MED31, CFD, UBE3D, RPLP2, SOX4,
HMBOX1, PMS2, HEY2, RPL29, DYNC2I1, RFC3, GYG2, MZT1, MT1M, BLVRB, SH3GL3, RPL30, BMP1, SYDE1, DOK5, RPL41, SPP1, TMEM185A, ANK3

Decreased expression (113):
- POU3F4 (POU class 3 homeobox 4)
- RPS6KL1 (ribosomal protein S6 kinase like 1)
- WASHC1 (WASH complex subunit 1)
- MAPK13 (mitogen-activated protein kinase 13)
- CNTN2 (contactin 2)
- FMO3 (flavin containing dimethylaniline monoxygenase 3)
- FAM86B2 (family with sequence similarity 86 member B2)
- TSPAN16 (tetraspanin 16)
- CBFA2T3 (CBFA2/RUNX1 partner transcriptional co-repressor 3)
- LINC02762 (long independently transcribed non-coding RNA 2762)
- CD70 (CD70 molecule)
- LDLR (low density lipoprotein receptor)
- GNRHR (gonadotropin releasing hormone receptor)
- MYO16 (myosin XVI)
- SULT6B1 (sulfotransferase family 6B member 1)
- ZNF324B (zinc finger protein 324B)
- SLC22A9 (solute carrier family 22 member 9)
- ICAM4 (intercellular adhesion molecule 4 (Landsteiner-Wiener blood group))
- CDCP2 (CUB domain containing protein 2)
- CD86 (CD86 molecule)
- EXOC6B (exocyst complex component 6B)
- GMFG (glia maturation factor gamma)
- TLCD1 (TLC domain containing 1)
- B4GAT1-DT (B4GAT1 divergent transcript)
- PRRT1B (proline rich transmembrane protein 1B)
- ACP4 (acid phosphatase 4)
- CCDC196 (coiled-coil domain containing 196)
- DERPC (DERPC proline and glycine rich nuclear protein)
- AXDND1 (axonemal dynein light chain domain containing 1)
- IFIT2 (interferon induced protein with tetratricopeptide repeats 2)
- NDUFS2 (NADH:ubiquinone oxidoreductase core subunit S2)
- ARHGDIG (Rho GDP dissociation inhibitor gamma)
- AKAP3 (A-kinase anchoring protein 3)
- SRL (sarcalumenin)
- SRSF3 (serine and arginine rich splicing factor 3)
- GJA9 (gap junction protein alpha 9)
- PROKR2 (prokineticin receptor 2)
- RXFP1 (relaxin family peptide receptor 1)
- FUT3 (fucosyltransferase 3 (Lewis blood group))
- PPEF1 (protein phosphatase with EF-hand domain 1)
- PARL (presenilin associated rhomboid like)
- AMIGO1 (adhesion molecule with Ig like domain 1)
- MYH7B (myosin heavy chain 7B)
- RFC2 (replication factor C subunit 2)
- C4orf50 (chromosome 4 open reading frame 50)
- SHOX2 (SHOX homeobox 2)
- CITED1 (Cbp/p300 interacting transactivator with ED-rich tail 1)
- LRRC36 (leucine rich repeat containing 36)
- C5AR1 (complement C5a receptor 1)
- HTR1E (5-hydroxytryptamine receptor 1E)
- FOSB (FosB proto-oncogene, AP-1 transcription factor subunit)
- CYS1 (cystin 1)
- ADAM8 (ADAM metallopeptidase domain 8)
- GDPD3 (glycerophosphodiester phosphodiesterase domain containing 3)
- EIF5 (eukaryotic translation initiation factor 5)
- SPTBN4 (spectrin beta, non-erythrocytic 4)
- CCND2 (cyclin D2)
- MAFG (MAF bZIP transcription factor G)
- PRTG (protogenin)
- MICOS10 (mitochondrial contact site and cristae organizing system subunit 10)
- FOS (Fos proto-oncogene, AP-1 transcription factor subunit)
- TMEM132B (transmembrane protein 132B)
- INO80 (INO80 complex ATPase subunit)
- ATF6B (activating transcription factor 6 beta)
- H4C3 (H4 clustered histone 3)
- RNF34 (ring finger protein 34)
- WWP1 (WW domain containing E3 ubiquitin protein ligase 1)
- SAT1 (spermidine/spermine N1-acetyltransferase 1)
- MXD4 (MAX dimerization protein 4)
- ZNF653 (zinc finger protein 653)
- GABRQ (gamma-aminobutyric acid type A receptor subunit theta)
- HNRNPA3 (heterogeneous nuclear ribonucleoprotein A3)
- PCMTD2 (protein-L-isoaspartate (D-aspartate) O-methyltransferase domain containing 2)
- KIF17 (kinesin family member 17)
- FAM76B (family with sequence similarity 76 member B)
- SPINK8 (serine peptidase inhibitor Kazal type 8 (putative))
- CNTNAP3B (contactin associated protein family member 3B)
- B3GNT5 (UDP-GlcNAc:betaGal beta-1,3-N-acetylglucosaminyltransferase 5)
- ZC3HC1 (zinc finger C3HC-type containing 1)
- CYYR1 (cysteine and tyrosine rich 1)
- ROBO2 (roundabout guidance receptor 2)
- CERS5 (ceramide synthase 5)
- CCM2L (CCM2 like scaffold protein)
- TMEM223 (transmembrane protein 223)
- CHD3 (chromodomain helicase DNA binding protein 3)
- IAPP (islet amyloid polypeptide)
- ADAMTS4 (ADAM metallopeptidase with thrombospondin type 1 motif 4)
- PPP1R36 (protein phosphatase 1 regulatory subunit 36)
- STX19 (syntaxin 19)
- ILDR2 (immunoglobulin like domain containing receptor 2)
- EXOSC1 (exosome component 1)
- VANGL1 (VANGL planar cell polarity protein 1)
- CRBN (cereblon)
- IFT140 (intraflagellar transport 140)
- ERCC3 (ERCC excision repair 3, TFIIH core complex helicase subunit)
- TRDN (triadin)
- CDC42EP1 (CDC42 effector protein 1)
- MAP10 (microtubule associated protein 10)
- RMDN2 (regulator of microtubule dynamics 2)
- SPARCL1 (SPARC like 1)
- REXO1 (RNA exonuclease 1 homolog)
- ZNF713 (zinc finger protein 713)
- MROH1 (maestro heat like repeat family member 1)
- TP53BP1 (tumor protein p53 binding protein 1)
- ARHGAP5 (Rho GTPase activating protein 5)
- MCM3 (minichromosome maintenance complex component 3)
- HYAL1 (hyaluronidase 1)
- IQCC (IQ motif containing C)
- MTMR10 (myotubularin related protein 10)
- BLOC1S3 (biogenesis of lysosomal organelles complex 1 subunit 3)
- GALNT6 (polypeptide N-acetylgalactosaminyltransferase 6)
- STBD1 (starch binding domain 1)
- KCND2 (potassium voltage-gated channel subfamily D member 2)
